CRCGN015_MCF10A_48H:M11
Homo sapiens, Harmonizome dataset Carcinogenome Chemical Perturbation Carcinogenicity Signatures

methylhydrazine sulfate 33.6 um perturbation at 48 h in MCF10A (Carcinogenome)

Set type: small molecule perturbation
Association: gene-small molecule perturbation associations by differential expression of gene following small molecule perturbation
Measurement: gene expression by L1000 assay

Increased expression (6):
- COQ8A (coenzyme Q8A)
- METRN (meteorin, glial cell differentiation regulator)
- KDM5A (lysine demethylase 5A)
- MAMLD1 (mastermind like domain containing 1)
- RAB31 (RAB31, member RAS oncogene family)
- NUCB2 (nucleobindin 2)

Decreased expression (10):
VIM, CSRP2, FARP1, ENTPD3, TNFRSF21, FBXO21, PSMD10, MARK1, CD58, IGSF3
